ERK5-IN-2_C32
Homo sapiens, Harmonizome dataset Tahoe Therapeutics Tahoe 100M Perturbation Atlas

ERK5-IN-2 perturbation in C32 cell line (Tahoe Therapeutics)

Set type: drug perturbation
Association: gene-drug perturbation associations by differential expression of gene following drug perturbation
Measurement: gene expression by RNA-seq

Increased expression (100):
FN1 NAMPT HSP90AB1 KMT2E CDC73 IGFBP3 LEF1 CD109 ERO1A EGLN1 CD74 UBR5 EEF2 ANXA2 PPFIBP1 TMEM178B APP ZNF292 ESYT2 HIF1A NEDD4L NDRG1 TAC4 MKLN1 BHLHE40
EPS8 DST HELZ FNDC3B NAV2 SETBP1 LOC112694756 EIF4H HIVEP3 PDIA4 HIVEP2 KMT2C MACF1 ARRDC3 TNNC1 DDIT4 SPTBN1 AFDN P4HA1 ACSL3 UBE2H ICAM1 RBM33 IL1RAP BSG
RNF145 LDHA NUP58 SRPK2 PLA2G4A VGF TANC1 SLC2A3 PTPRJ IFRD1 UHMK1 CTNNA1 LOC102724023 PPP1R15A COG5 CNOT4 FOS CCNL1 COPA SPRED1 FLNA CHSY1 MRTFA SPAG9 GAS7
ACTN1 TPR AHR FTH1 NEK7 BPNT2 PTPN12 ATP2B4 RCAN1 MKRN1 DYNC1H1 ANO6 DYRK1A RLF TBL1XR1 TAGLN2 ITPR2 NHSL1 AFF4 MYOF RYBP MATR3 SERPINA3 BTAF1 GLS2

Decreased expression (100):
GAPDH HLA-B VIM MAGI2 TMSB10 NLGN1 PTMA HSPA5 IMMP2L IGFBP5 GDF15 RPL35A S100A6 TPT1 RPS8 FTL RPL37A RPLP1 ACTG1 TIMP3 TRIM2 RPS6 TMEM158 RPL34 RPL31
SCFD2 HSP90B1 RPS19 IFI6 GPC6 RPS24 MACROD2 PTCHD4 MDGA2 IER3 ENO2 B2M S100A9 CD63 RPS29 RPL9 VDAC1 FRMD4A RPL37 TMTC2 GNAS BACE2 ZSWIM5 ZNF704 RPLP2
MTHFD1L IGF2 RPS13 OXR1 MAML3 PTPRD CUX1 RPL36 RPS23 FBXL7 LINGO2 HLA-A S100A10 PLOD1 RBMS3 SNTB1 PRKRIP1 RPL23 HIP1 RPL38 LARGE1 HMGA2 RPL11 RPS27A PTTG1IP
RPL28 DCBLD2 MDM2 TBCA IFI16 ARPC2 UQCRB LMNA P4HB SEMA3A RPL7A TM4SF1 SCD PARVB TBC1D22A DCT ENO1 IFITM3 RPS21 RPS15 CALD1 RPL27A MTDH AKAP12 RPL5
